# Edoxaban (tosylate monohydrate)_SW480

Organism: Homo sapiens
Source: Harmonizome dataset Tahoe Therapeutics Tahoe 100M Perturbation Atlas
Set type: drug perturbation
Association: gene-drug perturbation associations by differential expression of gene following drug perturbation
Measurement: gene expression by RNA-seq

Edoxaban (tosylate monohydrate) perturbation in SW480 cell line (Tahoe Therapeutics)

Increased expression (100):
- MYH9 (myosin heavy chain 9)
- HSP90AB1 (heat shock protein 90 alpha family class B member 1)
- PLEC (plectin)
- GBE1 (1,4-alpha-glucan branching enzyme 1)
- DSPP (dentin sialophosphoprotein)
- RPL3 (ribosomal protein L3)
- PABPC1 (poly(A) binding protein cytoplasmic 1)
- ESYT2 (extended synaptotagmin 2)
- HNRNPA1 (heterogeneous nuclear ribonucleoprotein A1)
- ANLN (anillin, actin binding protein)
- ARGLU1 (arginine and glutamate rich 1)
- P4HA1 (prolyl 4-hydroxylase subunit alpha 1)
- ZNF292 (zinc finger protein 292)
- MSN (moesin)
- HNRNPA2B1 (heterogeneous nuclear ribonucleoprotein A2/B1)
- LUC7L3 (LUC7 like 3 pre-mRNA splicing factor)
- PDGFA (platelet derived growth factor subunit A)
- HSP90B1 (heat shock protein 90 beta family member 1)
- PCBP2 (poly(rC) binding protein 2)
- SET (SET nuclear proto-oncogene)
- KRT18 (keratin 18)
- SRRM2 (serine/arginine repetitive matrix 2)
- AKAP12 (A-kinase anchoring protein 12)
- PKM (pyruvate kinase M1/2)
- SLC2A3 (solute carrier family 2 member 3)
- KRT8 (keratin 8)
- ARHGEF12 (Rho guanine nucleotide exchange factor 12)
- KIZ (kizuna centrosomal protein)
- ABHD2 (abhydrolase domain containing 2, acylglycerol lipase)
- PPFIBP1 (PPFIB scaffold protein 1)
- RPS12 (ribosomal protein S12)
- RPS3 (ribosomal protein S3)
- MGAT5 (alpha-1,6-mannosylglycoprotein 6-beta-N-acetylglucosaminyltransferase)
- DIAPH3 (diaphanous related formin 3)
- EEF2 (eukaryotic translation elongation factor 2)
- UBA6 (ubiquitin like modifier activating enzyme 6)
- NUMA1 (nuclear mitotic apparatus protein 1)
- RPS2 (ribosomal protein S2)
- TPM3 (tropomyosin 3)
- BNIP3L (BCL2 interacting protein 3 like)
- TOP2A (DNA topoisomerase II alpha)
- DDIT4 (DNA damage inducible transcript 4)
- PGK1 (phosphoglycerate kinase 1)
- ENO1 (enolase 1)
- PCM1 (pericentriolar material 1)
- EIF1 (eukaryotic translation initiation factor 1)
- XPO1 (exportin 1)
- PRELID2 (PRELI domain containing 2)
- YEATS2 (YEATS domain containing 2)
- PNN (pinin, desmosome associated protein)
- NUP58 (nucleoporin 58)
- INSIG2 (insulin induced gene 2)
- TPI1 (triosephosphate isomerase 1)
- PDE8A (phosphodiesterase 8A)
- TAF15 (TATA-box binding protein associated factor 15)
- KMT2C (lysine methyltransferase 2C)
- TMF1 (TATA element modulatory factor 1)
- PRPF8 (pre-mRNA processing factor 8)
- HSP90AA1 (heat shock protein 90 alpha family class A member 1)
- KTN1 (kinectin 1)
- HSPD1 (heat shock protein family D (Hsp60) member 1)
- CENPF (centromere protein F)
- KDM6A (lysine demethylase 6A)
- PPP1R15A (protein phosphatase 1 regulatory subunit 15A)
- DDX39B (DExD-box helicase 39B)
- EEF1G (eukaryotic translation elongation factor 1 gamma)
- RAB6A (RAB6A, member RAS oncogene family)
- OGT (O-linked N-acetylglucosamine (GlcNAc) transferase)
- H1-4 (H1.4 linker histone, cluster member)
- RPL37A (ribosomal protein L37a)
- ITGA6 (integrin subunit alpha 6)
- MACF1 (microtubule actin crosslinking factor 1)
- TXNIP (thioredoxin interacting protein)
- CDK19 (cyclin dependent kinase 19)
- EEF1A1 (eukaryotic translation elongation factor 1 alpha 1)
- RBPJ (recombination signal binding protein for immunoglobulin kappa J region)
- KMT2E (lysine methyltransferase 2E (inactive))
- MKRN1 (makorin ring finger protein 1)
- SFPQ (splicing factor proline and glutamine rich)
- NPM1 (nucleophosmin 1)
- ANKRD36 (ankyrin repeat domain 36)
- KLC1 (kinesin light chain 1)
- SMC1A (structural maintenance of chromosomes 1A)
- H1-2 (H1.2 linker histone, cluster member)
- CKAP5 (cytoskeleton associated protein 5)
- GOLGA4 (golgin A4)
- AVL9 (AVL9 cell migration associated)
- APOLD1 (apolipoprotein L domain containing 1)
- CBX5 (chromobox 5)
- FNIP1 (folliculin interacting protein 1)
- PPP2R5C (protein phosphatase 2 regulatory subunit B'gamma)
- HNRNPDL (heterogeneous nuclear ribonucleoprotein D like)
- ROBO1 (roundabout guidance receptor 1)
- NONO (non-POU domain containing octamer binding)
- ERRFI1 (ERBB receptor feedback inhibitor 1)
- TEAD1 (TEA domain transcription factor 1)
- AFDN (afadin, adherens junction formation factor)
- SRSF5 (serine and arginine rich splicing factor 5)
- CD46 (CD46 molecule)
- HDGF (heparin binding growth factor)

Decreased expression (100):
NKD1, GAPDH, VCL, SYT1, ANXA2, CCND1, LOC102724023, SPATA13, EGR1, SNTB1, CDH13, SMURF2, IARS1, IMMP2L, GMDS, CDK6, DCBLD2, PDE4D, INTS6, GNB1, TNS3, NCEH1, RPS24, CTDSPL, LMO7,
MTHFD1L, RAB7A, TMEM123, ACTG1, SLC38A1, HSPA5, GCLC, MTAP, PHF14, ARIH1, TPT1, ANKRD17, BCL2L1, COBL, FRMD5, YAP1, DDX5, TCF12, IER3, TRMT11, HLCS, RPLP1, GPHN, UGGT2, TBL1XR1,
TMSB10, NFE2L2, AK1, RALY, SERPINE1, NUDT4, RPL35A, CRK, ACTN4, SLC7A1, TBC1D8, NPAS2, UCHL3, CMSS1, HMGB1, NFAT5, TASP1, TMEM163, VMP1, PTPN14, SKAP1, EHBP1, STT3B, CDK12, DNAH14,
UBAP2, SLC38A2, DDX10, TAS2R14, GRIK5, DDX56, SERINC5, MYO1E, MYCBP2, MYC, CBFB, SEMA3A, APBB2, FAF1, YWHAB, FUS, SMYD3, SPIDR, STAU1, ADGRL2, BCAS3, FARP1, ZSWIM6, PDLIM5, SYNJ2
